Set: CPC007 HA1E 6H-ncgc00181736-02-10.0
Species: Homo sapiens
Database: Enrichr library LINCS L1000 Chem Pert
Set type: genes differentially expressed after treatment with a drug or compound
Resource: https://clue.io/

Up-regulated or higher (68):
ADCY2 ADH5 AGR2 ALDH6A1 ANXA11 APBA1 APEH ARHGAP12 ARID1A ARIH1 ARPP19 ASRGL1 ATF4 C11orf71 C2CD5 CALU CCL25 CD55 CEP104 CEP290 CEP72 CPNE3 CTF1 CTNND2 CXCR1
CYP2R1 DBH DHRS2 DNAAF2 DNAH3 DNAJC9 DOCK6 DPM2 DTL ECD ERG FAM163A FGFR2 GCAT GLO1 GREM2 GRN GTF2H3 GYG2 HCCS HEBP2 HNRNPA3 HNRNPDL JUN NKAPD1
NOS3 NOX4 POLR1HASP PPFIBP2 PPIA PSMA7 PTK2B RFC2 SLC14A2 SLC19A4P SPATA6 TALDO1 TANC2 UBE2C URI1 WDR26 ZNF93 ZPBP

Down-regulated or lower (79):
- EHMT1 (euchromatic histone lysine methyltransferase 1)
- ABI2 (abl interactor 2)
- HTR5A (5-hydroxytryptamine receptor 5A)
- ZNF79 (zinc finger protein 79)
- ARID5B (AT-rich interaction domain 5B)
- KNOP1 (lysine rich nucleolar protein 1)
- TMEM165 (transmembrane protein 165)
- DNAI2 (dynein axonemal intermediate chain 2)
- PRPF18 (pre-mRNA processing factor 18)
- IDH3B (isocitrate dehydrogenase (NAD(+)) 3 non-catalytic subunit beta)
- F7 (coagulation factor VII)
- CCL5 (C-C motif chemokine ligand 5)
- AOX1 (aldehyde oxidase 1)
- NPEPL1 (aminopeptidase like 1)
- CEACAM5 (CEA cell adhesion molecule 5)
- ZNHIT2 (zinc finger HIT-type containing 2)
- DCAF8 (DDB1 and CUL4 associated factor 8)
- ATP6V0E1 (ATPase H+ transporting V0 subunit e1)
- HSPG2 (heparan sulfate proteoglycan 2)
- CCNC (cyclin C)
- CCDC25 (coiled-coil domain containing 25)
- GJD2 (gap junction protein delta 2)
- XBP1 (X-box binding protein 1)
- COPZ1 (coat protein complex I subunit zeta 1)
- NALF2 (NALCN channel auxiliary factor 2)
- RREB1 (ras responsive element binding protein 1)
- ZNF768 (zinc finger protein 768)
- ADM (adrenomedullin)
- IDS (iduronate 2-sulfatase)
- COPS8 (COP9 signalosome subunit 8)
- ADAM17 (ADAM metallopeptidase domain 17)
- ZNF10 (zinc finger protein 10)
- IFT81 (intraflagellar transport 81)
- PTPN13 (protein tyrosine phosphatase non-receptor type 13)
- COPS7B (COP9 signalosome subunit 7B)
- TBC1D16 (TBC1 domain family member 16)
- NRG1 (neuregulin 1)
- ZNF783 (zinc finger protein 783)
- REEP4 (receptor accessory protein 4)
- TEAD3 (TEA domain transcription factor 3)
- LRP1B (LDL receptor related protein 1B)
- ITSN1 (intersectin 1)
- POU4F3 (POU class 4 homeobox 3)
- L1CAM (L1 cell adhesion molecule)
- RAB11B (RAB11B, member RAS oncogene family)
- NRF1 (nuclear respiratory factor 1)
- BRD3OS (BRD3 opposite strand)
- CDC14B (cell division cycle 14B)
- ACAA2 (acetyl-CoA acyltransferase 2)
- ZNF787 (zinc finger protein 787)
- ABCA6 (ATP binding cassette subfamily A member 6)
- ABCE1 (ATP binding cassette subfamily E member 1)
- ATXN10 (ataxin 10)
- PPID (peptidylprolyl isomerase D)
- ZSCAN2 (zinc finger and SCAN domain containing 2)
- ZNHIT3 (zinc finger HIT-type containing 3)
- WSB2 (WD repeat and SOCS box containing 2)
- OXA1L (OXA1L mitochondrial inner membrane insertase)
- NFIL3 (nuclear factor, interleukin 3 regulated)
- YRDC (yrdC N6-threonylcarbamoyltransferase domain containing)
- IDUA (alpha-L-iduronidase)
- DPY19L2P2 (DPY19L2 pseudogene 2)
- CXCR5 (C-X-C motif chemokine receptor 5)
- ZFAND5 (zinc finger AN1-type containing 5)
- DYNC2LI1 (dynein cytoplasmic 2 light intermediate chain 1)
- BMP3 (bone morphogenetic protein 3)
- ZNHIT6 (zinc finger HIT-type containing 6)
- LHX2 (LIM homeobox 2)
- WNT7A (Wnt family member 7A)
- TASOR2 (transcription activation suppressor family member 2)
- CPNE3 (copine 3)
- CCHCR1 (coiled-coil alpha-helical rod protein 1)
- PKLR (pyruvate kinase L/R)
- GIT2 (GIT ArfGAP 2)
- ALOX5AP (arachidonate 5-lipoxygenase activating protein)
- RPA1 (replication protein A1)
- BAHCC1 (BAH domain and coiled-coil containing 1)
- ATP6V1C1 (ATPase H+ transporting V1 subunit C1)
- WSB1 (WD repeat and SOCS box containing 1)
